Set: IKBKB knockdown 96h HT29
Species: Homo sapiens
Database: Enrichr library L1000 Kinase and GPCR Perturbations
Set type: genes differentially expressed after knockdown, knockout, mutation or overexpression of the named gene
Resource: https://clue.io/

Up-regulated or higher (300):
DPY19L1P1, RNF2, INTS3, IGH, EIF2AK1, DOCK6, OR10H2, MAML3, SLC7A4, SDK2, CEP290, YIPF6, GNL3LP1, PTAFR, DHRS12, ST6GALNAC2, DVL2, CCDC181, SIRT3, P3H3, KLHL22, GP6, SKIL, PRSS23, ACOX1,
SLC35F5, MAP2K5, PFDN1, LOC284244, CDX2, ATP6AP2, NPHP1, FSHB, RAP1GAP, CATR1, MTMR10, NSUN7, HSPA12A, RFX3, C2CD2, RUNDC3A, ZFP2, GCNT4, PPEF2, ZNF571, PLCH1, SCCPDH, LPAR4, GRIK2, CELF3,
TMEM63A, GM2A, KLHL29, DKFZP434C153, WHRN, TSPAN2, SCAMP1, IFNA16, VPS8, MTMR12, NRG2, DOP1A, APOBEC3C, ZNF76, B4GALT7, CADM4, CNNM2, GNAS, GH2, TBL1Y, CFAP410, PRELID3A, HES2, TMEM177, FUT7,
CFAP68, ITPR1, BUB1, SUGP2, PDK2, AFF2, ZNF446, ANKRD36BP2, OR1A2, LOC100127886, AGO4, USP21, ANKRD40, LRRTM4, PRKCH, ZNF221, ARAP1, ZNF518A, ATF7IP, PSG1, IL9, CCDC144A, SPTLC3, SLC18A3, EAPP,
SARDH, RNF122, IMPG1, AKIRIN2-AS1, LOC647070, EPB41L5, IL26, P2RY6, YIF1B, GPS1, LHPP, JAK3, SLCO5A1, ZNF236, MEGF8, POU1F1, C1orf50, GNG3, SNRNP200, DDR1-DT, OR1D2, ZNF780B, SPO11, TTTY2, ZNF407,
DRD2, PIK3R2, KPTN, CHRNA10, MOS, KIR2DL1, CIB2, ITSN1, PPIAL4A, EDA, XRCC4, UNC93A, HERC2P3, GABARAPL3, SSBP2, NR6A1, PKNOX2, HOXC13, PPFIA3, NLGN3, HTN3, CFAP74, GAMT, KIAA0087, WASF3,
ZNF287, ARL4D, RPS2P45, MTMR7, NUDT7, LCOR, PPP1R3A, ZNF214, KLHL9, TCHH, RAVER2, ADGRB3, ABCC5, CHRNB4, LAS1L, CDY1, FAM224A, COQ8B, DNAJC28, KCNMB4, ABCB9, GP5, SCN11A, ASTE1, RND2,
ERCC1, NOX3, GTPBP1, TAS2R14, HAUS5, ADARB2, GAN, ERC1, DIAPH3, MASP1, MINAR1, OR7E87P, OR7E24, KCNC2, ZNF471, DLX4, GPATCH4, CAT, SPICE1, EXOC6B, TRAV8-3, SLC2A11, FOXD2, RARB, FAM182B,
ACKR5, RPL5, SPACA1, CCL2, ARVCF, DNASE2B, LOC100507164, RPL37, UBTF, SPTBN5, MED25, RAB11FIP3, FBXO22, C2orf72, KHNYN, TBKBP1, HOXA2, UNC5C, SPATA6L, PCYT1B, MDM2, RNF17, TTLL3, SMR3A, MAGEA8,
KRT83, DGCR11, GUCY1A2, N4BP2L1, IFNA21, SCAND2P, FBXO4, HRH2, LOC100507284, NENF, SLC25A4, PCDH11Y, PLEKHG6, LGALS14, CRYGB, IL17A, KIAA0408, PCNX2, MKS1, POPDC2, NAGLU, ACADS, CEP162, NAALAD2, LAT2,
PCDHB17P, HRH4, TAS2R7, ADAMTSL4, FABP2, OAS1, ADGRL3, MYO7A, DAB1, GABRR1, CTAGE1, EXOC7, TTC38, SLC19A3, CERNA1, HBE1, CPLANE1, LGALS13, TUBG2, VHL, MLNR, NHLH2, LARGE1, COX10, KCNA10,
SLC25A14, ERC2-IT1, CLEC4E, TPT1, FLJ21369, TRMT44, ZNF337, NUCB2, AMELX, RNASEH2B, TRPC3, TRPC4, GCM1, THAP9, DNM1, TAAR3P, GALK1, SNAI1, IFIH1, ATP4B, HTR4, ZNF254, GNAO1, HAX1, NOS3

Down-regulated or lower (300):
ABCA4, ABCF2, ABCG4, ACRV1, ACSM1, ACTL7A, ACTL7B, ACVR1B, ADAM18, ADAM20, ADAMTS8, AIMP2, AKAP6, ALPI, AMBP, AMELY, ANKRD7, ANKS1B, APAF1, ARFGEF2, ARR3, ASB6, ATP2C1, ATXN3L, BCL7B,
BID, C22orf31, CA5A, CABP2, CAPN11, CATSPERG, CBARP, CCDC70, CCL16, CCL24, CDC14A, CDKL5, CDX4, CEBPB, CEMP1, CFAP46, CHRNA4, CHRNB3, CIAPIN1, CLDN11, CLDN14, CNGA1, CNGB1, COG2, CPVL,
CRACDL, CREBBP, CRYGC, CYB561, CYLC1, CYLD, DCAF1, DCAKD, DDX4, DHODH, DHX38, DOCK9, DRICH1, DYRK1A, EEF1A1, EEF1AKMT2, EFCAB14, ELK4, ENOPH1, ENTPD2, EPO, ETV3, EXD3, EXOG, F2RL3,
FAF2, FAM120C, FAM90A1, FBXL8, FBXO24, FBXO28, FBXW11, FGF21, FGF6, FNDC8, FOXL1, FOXP3, FRMD8, G3BP1, GABRA3, GABRG3, GEMIN7, GJA9, GLE1, GLP2R, GMEB1, GPN2, GPR107, GPR25, GPR32,
GRIN2C, GRK4, GSG1, GTF2A1, GTF3C2, H2AP, H4C7, HACD3, HCN2, HLA-DRB4, HOXB8, HOXD9, HTR5A, HTR7P1, HUS1, IGHG1, IGKV1D-8, IKBKB, IL5, INSL6, INSRR, IQCH, IRGC, ISG20L2, KCNC3,
KCNC4, KCNJ14, KCNK7, KHDC4, KLK15, KMT2D, KRT19P2, KRT32, KRT37, KRT8P12, LARP1, LDHAL6B, LHX5, LIMK1, LLPH, LMTK2, LOC100130741, LOC100131825, LOC100134713, LOC145678, LOC220077, LOC400084, LPAL2, LRRC20, LSS,
LUC7L2, LYZL6, MAFK, MAGEA11, MAGEB3, MAGEB4, MAGEC2, MAN1A2, MAT2A, MBL1P, MBOAT7, MKRN7P, MPPED1, MRPS16, MRPS34, MTFR1, MTHFR, MTMR1, MTNR1B, MTOR, MTSS2, MUC8, MYH15, NAA60, NDFIP1,
NECTIN1, NEU2, NFKB2, NGB, NHERF2, NMUR1, NOL10, NOP16, NOVA2, NPFF, NRF1, NRL, NSD2, NTN3, NUP214, NUP50, OPN1SW, OPRL1, OSBP, PACC1, PBX2, PCDHGA11, PCDHGB6, PCDHGC3, PCNA,
PCYT1A, PDE7B, PGK2, PHF20L1, PHTF2, POFUT2, POLR2J, POM121, POP4, PPP2R5A, PRDM10, PRKAG2, PRKCG, PRO2964, PRPS1L1, PSMD5, PSORS1C1, PSPN, PTPN1, PTPN14, PTPN21, PTPRJ, PURG, PWP2, QPCTL,
RASGRF1, RBBP9, RBMXL2, RFC1, RGR, RHEB, RITA1, RNASEH1, RNF32, ROS1, RPGRIP1, RPL19, RPL27, RPL30, RPL41, RPL7A, RPLP0, RPS10, RPS15, RPS18, RPS23, RUNX1, S100A5, SAFB2, SCN5A,
SCNN1G, SLC5A6, SMIM2, SMNDC1, SNTB2, SOX14, SPAM1, ST3GAL2, ST7L, SURF2, TACR3, TAOK2, TBC1D29P, TBR1, TCP11, TES, TEX10, TEX13A, TFDP3, TGOLN2, TMCO1, TMEM209, TMEM214, TNFRSF21, TNK2,
TNP1, TNP2, TOMM70, TP53AIP1, TRAIP, TRBV10-2, TRIM3, TSBP1, TSSK1B, TSSK2, UBE3A, UBQLN3, USP49, UTP25, WAPL, WDR55, YY2, ZBTB7A, ZCCHC4, ZMYM6, ZNF197, ZNF280B, ZNF343, ZNF385D, ZSCAN2
